# CECR2

Organism: Homo sapiens
Source: CM4AI KOLF21J CRISPRi Gene Perturbation Atlas, Harmonizome

Up-regulated genes (270):
DHX38 DYTN NUS1 DUSP10 AGR3 MC5R ATAD3B MT3 PLA2G4D TREML2 EVPLL NHLRC4 CA7 RFTN1 KLF2 SHLD2 FZD2 HLA-DPA1 SLC32A1 TENT5B WDR87 ITPKA SLC25A6 BMP3 DYRK4
CLIC4 POLK HES4 NLRP14 PCDH19 MORC1 NLRP5 SPDYE9 CD19 ADGRF5 CFAP107 ADAP1 TPPP ATF4 GBP1 STXBP4 TRPM1 SH2D1A ATP6V0D2 STMN4 PDE9A IQSEC1 PEF1 OR5A1 TRIM56
CLCA4 RETN LPIN1 CLCA1 TOPAZ1 BHMT2 XCL1 FOXD1 ZNF366 H2BC3 INTS6 XPO1 ATF2 NR6A1 CDC14B DNAAF2 KNG1 CASD1 ARSF ZNF594 ZNF500 CCDC50 ABTB2 COL23A1 RGS17
ASCL2 PSORS1C1 PTK6 PCDHGB4 THEMIS PCDHB7 CMTM5 RPL13A FAM237A VSTM1 ACKR1 CST1 SCML4 NACA2 TXNDC15 GALNTL5 LY86 GABRA5 C22orf42 SDCCAG8 SLC10A5 GOLGA8N OR52A5 AK9 PXDC1
KHDC3L AGR2 SHROOM3 TMEM190 C1orf232 MLEC CAMK1G JADE1 IL5 ICAM2 DOK7 FAAH2 IL12RB1 SPG21 IL17B AP1S2 CCNK OTOS CYP3A4 BAG5 CPLX1 ADGRE3 MRGPRX3 RNF26 PRCD
SPHK1 OR1L8 TMEM176B KLRC2 OR2B2 POU3F2 PRSS22 MEAK7 TF CBX8 LRRC37A3 CCDC177 BLOC1S6 NIPA2 GMPR DMP1 AADACL4 GFRAL SLC7A4 ADRA2A KLRF1 LGALS14 CALML6 GHRL ZFYVE28
SLC28A1 SLC51B RARB F5 PRM1 CD8A GJB4 GUCY1A1 EPN3 PCDHB8 MS4A3 MRPL35 SDE2 WFDC8 STAM C14orf39 CLCF1 EDN2 HLTF LY6G6C PAX5 KCNJ15 LRRC38 CMPK1 HSPA6
TRIM32 P2RX6 GPR149 COXFA4L3 LIPC TMEM40 MGAM2 SAMD9 CHODL MYOZ2 TUBA4B SETSIP SMIM5 ODR4 PBX4 ROBO4 ABRA SHCBP1L PRR20G RSPO3 CHAMP1 ARRDC5 KLHL6 PIK3IP1 PLA1A
PDE4DIP KLHL41 DLGAP1 PABPC1L2B SLC6A7 TMPRSS11A CTRB1 TNFRSF9 ADAMTSL5 KRT77 ATP13A4 PCDHA3 SKIC2 ATG101 PODN PKP1 MYCT1 ENTPD8 CFP SLC6A2 RBFOX1 POLR1B ALPG OR52E4 AMT
TIMD4 GGA1 NIPAL4 C3AR1 NMUR2 CAPSL PPP2R2B WDR12 RBP4 CD22 PCDHGB5 GPR150 GDF9 SPINK13 FZD7 RNASE8 TMSB4X PRDM1 QNG1 TSKS ZSCAN5B SMTNL1 CMSS1 PRSS37 OR6B1
MED31 ACER1 PTPRG GALNT5 C20orf144 WDFY4 COL17A1 ANKRD30B SLC22A7 TRPM8 VAMP2 CST11 DEPP1 GPR179 HTR2A YPEL4 IL17REL OR51L1 SIX3 PATE1
